Organism: Homo sapiens
Source: Enrichr library LINCS L1000 Chem Pert
Set type: genes differentially expressed after treatment with a drug or compound
Resource: https://clue.io/

Up-regulated or higher (89):
- ARHGAP35 (Rho GTPase activating protein 35)
- ASIC2 (acid sensing ion channel subunit 2)
- ADM (adrenomedullin)
- FLOT1 (flotillin 1)
- ARTN (artemin)
- AMZ2 (archaelysin family metallopeptidase 2)
- DEPDC5 (DEP domain containing 5, GATOR1 subcomplex subunit)
- AIM2 (absent in melanoma 2)
- DIAPH2-AS1 (DIAPH2 antisense RNA 1)
- ANGPT2 (angiopoietin 2)
- SCP2 (sterol carrier protein 2)
- CLSPN (claspin)
- CALM1 (calmodulin 1)
- HAGH (hydroxyacylglutathione hydrolase)
- HLA-DRA (major histocompatibility complex, class II, DR alpha)
- CYP4F11 (cytochrome P450 family 4 subfamily F member 11)
- CENPM (centromere protein M)
- NPBWR2 (neuropeptides B and W receptor 2)
- EHD1 (EH domain containing 1)
- CCL19 (C-C motif chemokine ligand 19)
- CRYGC (crystallin gamma C)
- RC3H2 (ring finger and CCCH-type domains 2)
- CRNN (cornulin)
- FMO2 (flavin containing dimethylaniline monoxygenase 2)
- AP3S2 (adaptor related protein complex 3 subunit sigma 2)
- CHRNG (cholinergic receptor nicotinic gamma subunit)
- NUP93 (nucleoporin 93)
- DENR (density regulated re-initiation and release factor)
- DAP (death associated protein)
- AK2 (adenylate kinase 2)
- CLDN7 (claudin 7)
- EPHB1 (EPH receptor B1)
- FANCI (FA complementation group I)
- ABCF2 (ATP binding cassette subfamily F member 2)
- CHD3 (chromodomain helicase DNA binding protein 3)
- DNAAF2 (dynein axonemal assembly factor 2)
- CYLC1 (cylicin 1)
- ACBD3 (acyl-CoA binding domain containing 3)
- ASMT (acetylserotonin O-methyltransferase)
- MAN2B1 (mannosidase alpha class 2B member 1)
- ADCY2 (adenylate cyclase 2)
- PPIL2 (peptidylprolyl isomerase like 2)
- CLDN18 (claudin 18)
- CLCN7 (Cl-/H+ antiporter 7)
- RECK (reversion inducing cysteine rich protein with kazal motifs)
- HESX1 (HESX homeobox 1)
- ATP6V0C (ATPase H+ transporting V0 subunit c)
- EIF1AX (eukaryotic translation initiation factor 1A X-linked)
- BTBD7 (BTB domain containing 7)
- DENND3 (DENN domain containing 3)
- CCDC92 (coiled-coil domain containing 92)
- ICAM3 (intercellular adhesion molecule 3)
- ERG (ETS transcription factor ERG)
- AQP1 (aquaporin 1 (Colton blood group))
- PPIG (peptidylprolyl isomerase G)
- BEST2 (bestrophin 2)
- CRYGA (crystallin gamma A)
- GYS1 (glycogen synthase 1)
- FLT1 (fms related receptor tyrosine kinase 1)
- PTPRF (protein tyrosine phosphatase receptor type F)
- ATP6V0E2 (ATPase H+ transporting V0 subunit e2)
- DNAH3 (dynein axonemal heavy chain 3)
- CCR3 (C-C motif chemokine receptor 3)
- ATN1 (atrophin 1)
- MAPKAPK2 (MAPK activated protein kinase 2)
- ARL3 (ARF like GTPase 3)
- ECEL1 (endothelin converting enzyme like 1)
- GABRR2 (gamma-aminobutyric acid type A receptor subunit rho2)
- GTF2E2 (general transcription factor IIE subunit 2)
- BLNK (B cell linker)
- PRY (PTPN13 like Y-linked)
- CDV3 (CDV3 homolog)
- PMP22 (peripheral myelin protein 22)
- HSF1 (heat shock transcription factor 1)
- APOO (apolipoprotein O)
- EPS8L2 (EPS8 signaling adaptor L2)
- CDK10 (cyclin dependent kinase 10)
- CREBBP (CREB binding lysine acetyltransferase)
- EPS8 (EGFR pathway substrate 8, signaling adaptor)
- AOAH (acyloxyacyl hydrolase)
- BLOC1S1 (biogenesis of lysosomal organelles complex 1 subunit 1)
- HNRNPH2 (heterogeneous nuclear ribonucleoprotein H2)
- HNRNPH3 (heterogeneous nuclear ribonucleoprotein H3)
- KDELR2 (KDEL endoplasmic reticulum protein retention receptor 2)
- HNF4A (hepatocyte nuclear factor 4 alpha)
- IL13RA1 (interleukin 13 receptor subunit alpha 1)
- GABRP (gamma-aminobutyric acid type A receptor subunit pi)
- GAR1 (GAR1 ribonucleoprotein)
- ABCF3 (ATP binding cassette subfamily F member 3)

Down-regulated or lower (115):
- NPR2 (natriuretic peptide receptor 2)
- CALU (calumenin)
- ARL2BP (ARF like GTPase 2 binding protein)
- KCNK5 (potassium two pore domain channel subfamily K member 5)
- TGFBR2 (transforming growth factor beta receptor 2)
- LAMB4 (laminin subunit beta 4)
- GNAT1 (G protein subunit alpha transducin 1)
- ZNF821 (zinc finger protein 821)
- IMPDH1 (inosine monophosphate dehydrogenase 1)
- NPM1 (nucleophosmin 1)
- NR0B2 (nuclear receptor subfamily 0 group B member 2)
- PPIE (peptidylprolyl isomerase E)
- IL22RA1 (interleukin 22 receptor subunit alpha 1)
- BNIP3 (BCL2 interacting protein 3)
- PPP1R14D (protein phosphatase 1 regulatory inhibitor subunit 14D)
- PTPRC (protein tyrosine phosphatase receptor type C)
- ASAP2 (ArfGAP with SH3 domain, ankyrin repeat and PH domain 2)
- FAM153A (family with sequence similarity 153 member A)
- TERF1 (telomeric repeat binding factor 1)
- NRF1 (nuclear respiratory factor 1)
- PID1 (phosphotyrosine interaction domain containing 1)
- TAX1BP1 (Tax1 binding protein 1)
- CRK (CRK proto-oncogene, adaptor protein)
- COL4A3 (collagen type IV alpha 3 chain)
- CUL9 (cullin 9)
- COCH (cochlin)
- PTPN22 (protein tyrosine phosphatase non-receptor type 22)
- APC2 (APC regulator of Wnt signaling pathway 2)
- ABCA6 (ATP binding cassette subfamily A member 6)
- RPA2 (replication protein A2)
- KLHL26 (kelch like family member 26)
- WFDC8 (WAP four-disulfide core domain 8)
- LETM1 (leucine zipper and EF-hand containing transmembrane protein 1)
- DNM1L (dynamin 1L)
- NEMP1 (nuclear envelope integral membrane protein 1)
- SYTL2 (synaptotagmin like 2)
- PRPF4 (pre-mRNA splicing tri-snRNP complex factor PRPF4)
- MPP3 (MAGUK p55 scaffold protein 3)
- ZSCAN32 (zinc finger and SCAN domain containing 32)
- PPIA (peptidylprolyl isomerase A)
- BIRC5 (baculoviral IAP repeat containing 5)
- ZNF83 (zinc finger protein 83)
- PPFIBP2 (PPFIB scaffold protein 2)
- KIF15 (kinesin family member 15)
- CXXC1 (CXXC finger protein 1)
- IGF1R (insulin like growth factor 1 receptor)
- PRDM5 (PR/SET domain 5)
- HNRNPA3 (heterogeneous nuclear ribonucleoprotein A3)
- USP7 (ubiquitin specific peptidase 7)
- CTTN (cortactin)
- L1TD1 (LINE1 type transposase domain containing 1)
- MARS1 (methionyl-tRNA synthetase 1)
- SLC26A1 (solute carrier family 26 member 1)
- IER3IP1 (immediate early response 3 interacting protein 1)
- PRR14 (proline rich 14)
- PKIG (cAMP-dependent protein kinase inhibitor gamma)
- ADAMTS8 (ADAM metallopeptidase with thrombospondin type 1 motif 8)
- ITCH (itchy E3 ubiquitin protein ligase)
- NTRK2 (neurotrophic receptor tyrosine kinase 2)
- TCF12 (transcription factor 12)
- B9D2 (B9 domain containing 2)
- TCFL5 (transcription factor like 5)
- FPGS (folylpolyglutamate synthase)
- DTX2 (deltex E3 ubiquitin ligase 2)
- NR4A3 (nuclear receptor subfamily 4 group A member 3)
- ARID4A (AT-rich interaction domain 4A)
- IL1R1 (interleukin 1 receptor type 1)
- L1CAM (L1 cell adhesion molecule)
- NSUN6 (NOP2/Sun RNA methyltransferase 6)
- HUNK (hormonally up-regulated Neu-associated kinase)
- NR2E3 (nuclear receptor subfamily 2 group E member 3)
- ENDOU (endonuclease, poly(U) specific)
- NAV2 (neuron navigator 2)
- OPRM1 (opioid receptor mu 1)
- HTRA1 (HtrA serine peptidase 1)
- XK (X-linked Kx blood group antigen, Kell and VPS13A binding protein)
- LOC100507009
- CXCL2 (C-X-C motif chemokine ligand 2)
- ADCK2 (aarF domain containing kinase 2)
- SYNRG (synergin gamma)
- ADCY9 (adenylate cyclase 9)
- LHCGR (luteinizing hormone/choriogonadotropin receptor)
- DDX31 (DEAD-box helicase 31)
- RRAGA (Ras related GTP binding A)
- IGHMBP2 (immunoglobulin mu DNA binding protein 2)
- SNTB2 (syntrophin beta 2)
- NPY (neuropeptide Y)
- CRCT1 (cysteine rich C-terminal 1)
- ID3 (inhibitor of DNA binding 3)
- HTR3A (5-hydroxytryptamine receptor 3A)
- JAG1 (jagged canonical Notch ligand 1)
- KCND3 (potassium voltage-gated channel subfamily D member 3)
- ITGB5 (integrin subunit beta 5)
- NPM3 (nucleophosmin/nucleoplasmin 3)
- KDM4A (lysine demethylase 4A)
- PSD4 (pleckstrin and Sec7 domain containing 4)
- TM4SF1 (transmembrane 4 L six family member 1)
- NOX4 (NADPH oxidase 4)
- TMT1A (thiol methyltransferase 1A)
- NRG1 (neuregulin 1)
- IGFBP1 (insulin like growth factor binding protein 1)
- ADK (adenosine kinase)
- IGFBP2 (insulin like growth factor binding protein 2)
- ZKSCAN5 (zinc finger with KRAB and SCAN domains 5)
- TAPBPL (TAP binding protein like)
- PDE4A (phosphodiesterase 4A)
- PIGF (phosphatidylinositol glycan anchor biosynthesis class F)
- FAM149B1 (family with sequence similarity 149 member B1)
- PRNP (prion protein (Kanno blood group))
- CUL5 (cullin 5)
- ADARB1 (adenosine deaminase RNA specific B1)
- LPCAT4 (lysophosphatidylcholine acyltransferase 4)
- OGFRL1 (opioid growth factor receptor like 1)
- LMX1B (LIM homeobox transcription factor 1 beta)
- ITIH4 (inter-alpha-trypsin inhibitor heavy chain 4)

Gene list: CPC013 A549 6H-np-009265-10.0
